# Trim3 Depletion Mcf-7 Cells GSE143610 1

Organism: Homo sapiens
Source: Enrichr library RNAseq Automatic GEO Signatures Human
Set type: genes differentially expressed between conditions of a GEO RNA-seq study

Up-regulated or higher (250):
PHF1 HSPB8 NEBL APOD ACAD8 ARL1 ENDOD1 HLA-DQB1 RPRM MAP4K4 RHOB SYT12 AMOT STK10 IL15RA CACNA2D1 PLEKHB1 TSPEAR PRDX1 PLPP3 GNPNAT1 BCAS3 MGST3 ADRA2C YPEL2
ENTPD1 MBOAT7 TENM3 IDS CYB5R1 AIF1L S100A6 SLC46A3 NBN P2RY6 SPMIP5 CHRM1 TSTD1 GHR FBP1 PTK2 ST3GAL4 CDC42EP4 CADM1 S100A10 RMDN3 CUTA ABCA4 MYLIP CPEB2
BNIPL NXPE3 ACSL1 NRXN3 UQCC6 MMP16 DHFR PRR15L SFN PLK2 MEGF9 BZW2 RASGEF1A SOWAHA RBM3 RANBP9 PTGES RHOV TCTA ING4 ATP6V0E2 TMEM243 HGD TTC14 ARPC1B
ATP6V0A4 PINK1 PALM3 A4GALT ARPC1A ATP5MC1 GOLIM4 HSD17B11 CERK ACO2 TBC1D5 TMOD2 STXBP1 PMEL RAB1A ELL3 TRERF1 RRAS RAB15 STK39 ANKMY2 SDC2 CTTN EFHD2 ADGRF4
LGALS1 BPNT1 CAV1 RAB25 RAP1GAP RHOBTB3 TENT5A PSAP FGGY BLVRB SESN3 ODAM PAPSS2 SEMA4C BAG1 UGT1A6 EFNB2 PBXIP1 TACC1 CNTN1 MCCC1 GPR137B ROCK1P1 FBXO4 DCAKD
LMO1 BCAS4 ANXA2 CRIM1 SLC7A8 CSRP1 LPIN1 AP2A1 PGM5 TRAK2 GDPD5 ARHGEF10L OSTM1 CPNE4 PIK3R3 RP11-192H23.4 ABAT SLC50A1 GGCT VAT1 TKT EFEMP1 RP11-77K12.1 TMEM265 UGT1A3
TSPAN14 CAPN5 LAMTOR4 HSD17B14 MPP2 CGA MYO5B MYORG ABHD4 ABCC5 SLC25A29 LIN7A ERMP1 CYP1A1 P2RX2 ALDH3B2 STC1 GPNMB ALAD SYNPO TRIML2 ADORA2A RXRA FMC1 ARL4C
RHOA REEP5 PLPP2 OGDH NRP1 EEIG2 CD59 KLHL2 LSS TMC5 TMEM86A ROM1 UTRN XG CA11 TWF1 CENPQ KLF6 EZR UQCC5 ELOVL4 CAMK2G TTC7B EDIL3 OSR2
CYP4F3 BAG3 LAMB1 C1QTNF6 TUBG1 SH3GLB2 TIMMDC1 CRABP2 UBE2B PXMP4 SLC25A30 ARMC10 NDRG3 PIR FOXO4 TPD52L2 ATP8A2 CDH1 MAP3K13 KAT2B PDCD4 QPRT RBM8A C9orf72 UGT1A8
CTF1 GALNT6 INPP5A ABCG1 KIF13B NAAA CYCS MGLL BCL2 GNB5 ENPP5 AKIRIN1 ATP5IF1 MYL12B NEK7 GDE1 RAMAC SLC25A23 CAMK2N1 AFAP1L2 REXO2 GSR ACSS1 MAPKAPK2 ATP6V0E1

Down-regulated or lower (250):
AASDHPPT, AC240274.1, ACTL8, ADNP, AJUBA, ALG12, AMIGO2, AMOTL1, AOX1, AP3M2, APOL1, APOL6, AREG, ARF3, ARF6, ARL2BP, ARMC3, ARRDC3, ARRDC4, ATF3, B4GALT5, BACE1, BAMBI, BHLHE40, BRINP2,
BRMS1L, BTC, BTN3A1, BTN3A2, BZW1, C22orf46P, CBFA2T3, CCDC117, CCDC3, CCDC74A, CCL22, CDCA8, CEACAM1, CEACAM5, CEACAM6, CEMIP, CEMIP2, CENPF, CFB, CHAC1, CMPK2, COL27A1, CPNE1, CSAD, CSAG3,
CTDSP2, CTSC, CX3CL1, CXCL10, CXCL11, CXCL12, CYP24A1, DCP1A, DDX60L, DHRS2, DKK1, DNAAF4, DPCD, DUSP11, E2F5, EDN1, EFHD1, EGR1, EGR3, ELAPOR1, ENKUR, EPAS1, ERLIN1, EXT1, FAM114A2,
FAM86B1, FBF1, FBXL22, FBXW11, FEM1B, FGB, FGG, FN1, GLUL, GNS, GPCPD1, GPR68, GRB10, GREB1, H1-0, HERC5, HMCN1, HNF4G, HOXC13, HPGD, HSPA13, HSPA4L, HYOU1, IFIH1, IFIT1,
IFIT2, IFIT3, IFT22, IFT38, IFT56, IFT81, IGF1R, IGFBP4, IGFBP5, INHBE, INSIG1, IRS2, ITPRIPL2, KCTD1, KCTD20, KDM7A, KIF23, KIF27, KIF3B, KLHL36, LATS1, LMLN, LRATD2, LRRC58, LRRC8D,
MARS1, MECOM, MEX3C, MLXIP, MPHOSPH6, MRPL42, MTMR6, MUC5B, MXD1, MYB, MYH10, NAPEPLD, NEK11, NR3C1, NR5A2, NRCAM, NUPR1, NXPH3, OAS2, OASL, PCK2, PDE2A, PDLIM3, PER2, PGR,
PIK3AP1, PKIB, PLAAT4, PLCH1, PLK1, POLR3G, PPP1R3B, PPP6R3, PRDX3, PREX1, PRR29, PRSS23, PSKH1, PTGER4, PTP4A1, PTPN9, PURB, RAB30, RAB31, RAPH1, RBM24, RET, RGS2, RIGI, RND1,
RNF152, RNMT, RSAD2, RTL9, RTP4, RUMY1, RXRG, SAMD15, SAMD9, SCD, SCML1, SENP2, SERPINH1, SETD5, SFXN2, SGK3, SLC16A9, SLC26A2, SLC2A1, SLC2A14, SLC39A6, SLC4A10, SLC6A9, SLITRK6, SMC1A,
SMOC1, SMPD3, SOCS2, SPA17, SPART, SPRED2, SPRYD7, SPTSSB, STX3, SULF1, SYNM, SYTL4, TBC1D22B, TCF7L1, TCTN1, TCTN2, TENT5C, TET3, TFAM, TFF1, TFF3, THBS1, TIMP3, TMED7-TICAM2, TMEM231,
TMPRSS3, TNFAIP3, TOB1, TOB2, TPRG1L, TRIM3, TRPS1, TXNIP, TYW2, UBXN11, UGT2B15, ULK2, UNC5B, VCAN, WARS1, WSB2, XBP1, XPOT, YTHDC1, ZDHHC16, ZNF117, ZNF280C, ZNF395, ZNF594, ZNRF2

Study: GSE143610
